Organism: Homo sapiens
Source: Enrichr library LINCS L1000 Chem Pert
Set type: genes differentially expressed after treatment with a drug or compound
Resource: https://clue.io/

Up-regulated or higher (93):
ADAM10 ADAM11 ADH5 AFP AKR1C1 ALG8 AMDHD2 ANXA2P2 ARHGDIA ASMTL-AS1 ASRGL1 ATG12 ATP1A1 ATP2A3 ATP2B1 ATP9A BAZ2A BCR BHLHE40 C2CD5 C5 CA14 CBLL1 CBX4 CCDC93
CD40 CD6 CDC40 CDC42EP4 CDH3 CEP290 CEP76 COL4A3 COQ8A CPD CPSF7 CX3CR1 CYP2J2 CYP2W1 DAP DCT DEFB1 DENND5B DPT ENTREP3 EPOR FAM149B1 FBXL12 FOXO4 FRZB
GABBR2 GJB3 GPD2 GRIK1 GYS1 HLA-DOA HNF4G HNRNPH2 HTR3A IPPK ITGA4 JPT2 KAZALD1 KIF5C KLHL27 LMO4 LRPAP1 LSM14A MARS1 MNAT1 NPRL3 NQO2 PHKB PIK3R3 PLA2G2E
PLSCR2 RFX1 RNASEH2A SLC29A1 SLC30A10 SOS2 SPICE1 SPINK2 SRC STK38 TBC1D1 TRAPPC3 TRIM13 UBQLN2 XK XPNPEP2 ZNF821 ZNF83

Down-regulated or lower (68):
ACAA2, ADAM18, ADRA1A, ADRB3, AKT3, APMAP, ASB4, AURKA, BAZ2A, BCL7A, BLZF1, BNC2, BOP1, CCL19, CCND3, CD84, CDC14B, CEACAM3, CENPC, CNNM3, COL18A1, COPZ1, CORO1A, CREM, CYLD,
CYP1A1, DAXX, DDX19A, DLEC1, DLGAP1, DNAJC9, EML3, ENPP1, EPS8, FAM182B, FNDC3A, FZD7, GLUL, HSPH1, IGHM, IL16, IL21R, ITGB3, ITSN1, KAZN, LHX1, MACF1, MELK, MKNK1, NPBWR2,
NR2F6, P4HA2, PIN1, PMP22, PMPCA, PNLIPRP2, PYGL, RAB11FIP2, RARB, RNH1, ST3GAL6, TM4SF1, TMEM230, ZNF783, ZNF79, ZNHIT2, ZNHIT3, ZNHIT6

Gene set: CPC006 NCIH596 6H-niclosamide-10.0
